MCHR2 knockdown 96h A375
Homo sapiens, Enrichr library L1000 Kinase and GPCR Perturbations

Set type: genes differentially expressed after knockdown, knockout, mutation or overexpression of the named gene
Resource: https://clue.io/

Up-regulated or higher (300):
CRKL, LRP12, RGR, RPL10A, KCNG1, REG1A, BCL2, ACSBG1, DRD4, HLA-DRB4, LOC100272216, GSTCD, PYHIN1, SPTLC2, COXFA4, TXNL1, MTREX, SEMA4F, CLUH, TAF1A, DUSP22, CCDC92, MRNIP, UCK2, GPR3,
HOXB3, CLIC4, RPL15, GPRC5D, AGR2, MAGEB4, PARP2, RACK1, EEIG1, MAP3K20, NOTCH1, MOG, VPS37C, GPR85, RPS6KA6, PCDH11Y, NCBP1, NPDC1, FBXW7, SKP1, CD22, BIN3, ORC2, SH2D2A, CUL2,
OTULINL, CDK13, ESPN, ZNF135, CLCN4, AP5M1, CEACAM3, BTF3, EPN2, MECR, OR10H1, RPL7A, CAMSAP1, G3BP2, MVB12B, EIF4B, PPP4R2, TESC, AKAP8, OR2J2, NUDCD3, CCDC30, SLITRK2, RNF32, MLXIP,
UBE2N, CFAP46, NUP188, IGF2-AS, NFYC, RNPS1, TBX1, C2CD2, UTP6, ZNF576, GARNL3, PRO2964, TAAR5, SUGP1, CEP290, EYA4, ARHGAP12, ANAPC1, CADPS, KBTBD2, MGAT5, PWP1, DPM3, GRM7, TNFRSF8,
TNNT2, SREBF1, DGCR6L, MYCN, RPL26L1, FBXL2, ACAP1, MYL11, ZNF280B, ATP6V1H, FNTA, KRTAP1-3, TNNI1, ZC2HC1C, ATP6V1G2, ME2, P2RX5, HOXA4, KIR2DL3, POLL, HSPA14, NOP16, QRSL1, GTF2E1, CHD7,
MAML3, GLRX3, GPR75, LOC100093698, RBM26, KLRC4, MTRF1L, LOC100506469, UBE2I, GPR12, ZNF574, PHF14, NOX3, FN3K, RPL39, KLHL29, MRPL19, TCF25, ANKFY1, PMPCA, TTC22, APOOL, NOL10, TRAP1, TSPAN1,
ZXDB, RNF41, LOC100287483, CYP2D6, HERC2P3, H3-4, SFSWAP, SAP30L-AS1, KIR2DS2, FCGR1A, B3GALT2, DCAKD, HRC, OBSCN, KNL1, RGS7, COG5, PRDM12, PVRIG, DUSP14, CCNJ, F2RL3, TKTL1, IL22, PRDM10,
P2RX2, ACSL6, SEPTIN2, MLNR, FUT2, HES2, RNASEH2B, ZDHHC17, TRMT1, UNC5C, RPL10, TNK2, HCG4, RPS13, RPS2P45, PCNT, ZNF506, CPA2, RPL23AP7, LPAR2, KRT35, LSS, LTN1, AMOT, GLRB,
DLST, NAV3, PRL, TRHR, YTHDC1, MATN3, FKBP6, RAI1, RANBP17, PRSS1, SMOX, PSMB4, CRYGD, PTPN12, SUPT20H, FOXO4, ITGB1, TWNK, SAMD4A, ASB4, SCAMP1, RAB11FIP1, PABPC4, SAT1, DPF3,
HEXA-AS1, LOC100507164, PNN, ATP8B1, ZNF407, ZNF675, DUSP8, FRMPD1, MYCNOS, CPA1, SPTBN5, RRP1, AKT2, KCNB2, PMS2P3, PGAM1, HSBP1, KAT6A, VGLL1, CCDC40, URB1, TUB, SNU13, PPAN, ZFHX2,
RIMS1, COL9A1, DCAF4, TBX10, RPP30, MMADHC, ICAM3, RPL5, ZNF672, CFAP410, RPL35A, RARS2, UTP11, IGFBP5, TIMM23, PDHA2, ARK2N, KPNA1, PIK3R4, NHP2, ULK2, RANBP6, CCDC57, PTPRN2, PARL,
TRMT9B, NYX, HOXD9, MTF1, HOXA7, GEMIN7, ZNF208, SNRNP35, ARAP2, MYL1, CCNK, DOT1L, KLHL1, KIR3DL1, PKNOX1, OR7C1, ADAT1, FBXW4P1, AFF2, CAP1, METTL5, GRK5, MED23, SOS2, CHEK2

Down-regulated or lower (300):
MIR600HG, BAP1, HTR6, NFIX, SNTA1, WNT6, ADAM10, PIN1P1, HTR1D, MBOAT7, HR, AHCYL2, LRP1B, ARHGEF12, DRD3, SFRP4, IL15, HAND2-AS1, RPL13P5, CYB5A, ZNF41, RTCA, CCKBR, SC5D, SDHB,
NDUFAF5, HRAS, SLC6A2, CASR, TBKBP1, SLC9A7, SLC8A2, TRAF3IP2, CFH, NECAB3, MAP2K5, HFE, LRRC14, HS1BP3, ITGAM, HLA-C, SETD1A, CLCC1, MAN1A2, CLIP3, HDGF, PHLPP2, CCDC70, CLCN1, TUBD1,
FICD, BICRAL, NRSN2, KIRREL1, IL27RA, SGSM3, SYT11, GRPR, FAM182B, PAFAH1B2, IL25, PRDM11, LILRA1, CYB5R2, HOXD13, DPF2, UNC45A, IFFO1, LRCH3, LRRN2, PPP2CA, C6orf62, EIF2B3, COL1A1, VPS28,
HINFP, SHANK1, PI4K2A, CD248, POU3F3, RHOG, HR44, TBC1D10B, LYPLA2P1, ALKBH4, FMO5, C8B, UFC1, BTBD2, IL12RB1, SLC16A10, TACSTD2, TGFB1, RARG, MXD3, CYC1, VCPIP1, CACNG4, ZNF580, RNF40,
RFC5, DUS2, PRKN, HSD17B4, COPB2, GNRH1, TMEM123, GORASP1, PATJ, RUSC1, TPRA1, SAC3D1, ADA2, DMXL2, SLC37A4, HSD17B14, OSGIN2, UBN1, ZBTB32, RPL31, ATG4A, GGA2, RPL28, SIDT2, CENPB,
LRRC42, GSK3A, CASP6, ENO2, MGAT2, OR2F1, ERV3-2, REEP5, KRT32, GPR21, ESRRB, PRDX6, TNF, ASIC2, EIF2AK1, SIX6, PTCD1, CCDC28B, GPC1, BLVRA, EFNA2, GAPVD1, SORBS3, KLHL25, LFNG,
C1orf159, DIRAS3, RPLP1, ZKSCAN3, GRIN2B, FBXO9, SLC6A8, RAB40AL, SLC33A1, PCYT1B, ATP13A2, SLC4A2, DSG2, ACOX2, INTS7, TTPA, RNF2, F13B, ATP8B2, LHX5, N4BP2L1, TMEM94, ANO10, CACNG1, ERMAP,
VIPR2, TAF6L, RPS6KA4, POU6F1, UQCR10, NDUFA7, ADCY10, LILRA3, ZNF428, ZNF7, IGHV5-78, MAGEC2, MICOS10P1, AP1B1, ILK, SLC4A5, GPR107, NR1H2, CCDC82, B3GAT3, SSH1, ZNF79, LYVE1, PBOV1, RAD51,
POLD3, CORO2A, APOBR, HSF1, FIBP, SLC22A14, MAPK11, CTSL, TRAPPC9, FKBP2, YY2, AOC2, CDC42EP4, TPSAB1, PRKACG, CLSTN1, SNRPC, LIME1, DOC2B, HSD17B11, PBXIP1, ADGRB2, RSPH14, ZNF200, GABRA6,
ECHDC3, TMEM14A, KCNK13, GABPB1, CA7, GNG12, C5, MOGS, CYP19A1, TPD52L1, NRP2, OLFML1, PRSS21, WNT2B, PIN1, CDH8, TRIM62, TBXA2R, SH2B1, ZNF154, GPR137, GUSBP11, EMILIN2, FGF3, ARNT,
BTN3A1, IFIH1, ZNF16, VPS39, SP100, ILRUN, DNM1, PXMP4, PRKRIP1, NTHL1, SIL1, SNRPD3, AZGP1P1, AGXT, CPS1-IT1, SYT13, RPIA, SLC17A4, RPL27A, PCYOX1, TBXAS1, CHRNE, SCPEP1, APPBP2, PTH,
PDXDC1, TMA7, FLT3LG, DIO1, HTRA2, NAGA, GRID2, MRC2, ACSM1, JPH3, TRIM5, SEMG2, SETD4, ADAMTS7, UBE4A, TLR6, WWTR1, MTMR4, LMAN2, KIFBP, DNASE2, UBE2L6, TXN, IQSEC2, CYBA
